Gene set: LJP006 HEPG2 24H-AS-605240-0.12
Species: Homo sapiens
Database: Enrichr library LINCS L1000 Chem Pert
Set type: genes differentially expressed after treatment with a drug or compound
Resource: https://clue.io/

Up-regulated or higher (33):
- ACAA1 (acetyl-CoA acyltransferase 1)
- ACSL1 (acyl-CoA synthetase long chain family member 1)
- ADH1B (alcohol dehydrogenase 1B (class I), beta polypeptide)
- AKR1D1 (aldo-keto reductase family 1 member D1)
- C5 (complement C5)
- CDK5RAP3 (CDK5 regulatory subunit associated protein 3)
- CXADR (CXADR cell adhesion molecule)
- DDX17 (DEAD-box helicase 17)
- ECHDC2 (enoyl-CoA hydratase domain containing 2)
- FEZ1 (fasciculation and elongation protein zeta 1)
- GOLGA8H (golgin A8 family member H)
- GPNMB (glycoprotein nmb)
- HDAC6 (histone deacetylase 6)
- HMGCS2 (3-hydroxy-3-methylglutaryl-CoA synthase 2)
- HMOX1 (heme oxygenase 1)
- ID2 (inhibitor of DNA binding 2)
- LYST (lysosomal trafficking regulator)
- NKG7 (natural killer cell granule protein 7)
- NUPR1 (nuclear protein 1, transcriptional regulator)
- PDCD4 (programmed cell death 4)
- PDZK1 (PDZ domain containing 1)
- PYCARD (PYD and CARD domain containing)
- QKI (QKI, KH domain containing RNA binding)
- S100A8 (S100 calcium binding protein A8)
- SCP2 (sterol carrier protein 2)
- SEPTIN8 (septin 8)
- SNAP25 (synaptosome associated protein 25)
- SNX11 (sorting nexin 11)
- TF (transferrin)
- TMEM97 (transmembrane protein 97)
- TUG1 (taurine up-regulated 1)
- TXNIP (thioredoxin interacting protein)
- VAV3 (vav guanine nucleotide exchange factor 3)

Down-regulated or lower (72):
ADM, AREG, C1QBP, CCN2, CD55, CEMIP, CEMIP2, CILP, COL3A1, COL5A1, COL6A3, CRABP1, CYCS, DDAH1, DDX21, DKK1, DUSP6, EIF2S1, EPHA2, EREG, FHL2, FOSL1, GAL, GDF15, GEM,
GLIPR1, GLRX, GPRC5A, HBD, ICAM1, IER3, INPP1, ITGA6, JADE2, JPT1, KLK10, KRT18, KRT23, KRT8, KRT81, LDLR, LEF1, LMCD1, MMP9, MRPS30, MT1E, PFKP, PHLDA1, PHLDA2, PRPF4,
RRM2, RRS1, SEH1L, SERPINB1, SERPINB9, SERPINE1, SERPINE2, SINHCAF, SMURF2, SNRPE, SOX4, TFPI, TFRC, TIMP3, TM4SF1, TMEM158, TNFRSF12A, TNFRSF21, TNS1, TSPAN4, TYMS, VCAN
